# MRPL45

Organism: Homo sapiens
Source: Harmonizome dataset CM4AI KOLF21J CRISPRi Gene Perturbation Atlas
Set type: gene perturbation
Association: gene-gene perturbation associations by differential expression of gene A following perturbation of gene B
Measurement: gene expression by RNA-seq

mitochondrial ribosomal protein L45. Mammalian mitochondrial ribosomal proteins are encoded by nuclear genes and help in protein synthesis within the mitochondrion. Mitochondrial ribosomes (mitoribosomes) consist of a small 28S subunit and a large 39S subunit. They have an estimated 75% protein to rRNA composition compared to prokaryotic ribosomes, where this ratio is reversed. Another difference between mammalian mitoribosomes and prokaryotic ribosomes is that the latter contain a 5S rRNA. Among different species, the proteins comprising the mitoribosome differ greatly in sequence, and sometimes in biochemical properties, which prevents easy recognition by sequence homology. This gene encodes a 39S subunit protein. Alternative splicing results in multiple transcript variants. Pseudogenes corresponding to this gene are found on chromosomes 2p and 17q. [provided by RefSeq, May 2013] (NCBI Entrez Gene Database, 84311)

Increased expression (247):
ZNF491, HCLS1, POSTN, TMEM213, AHSG, SLC5A11, PPP1R3C, CCDC92, OR2A12, THBD, RAB7B, BIN2, BBS5, CHRD, TBC1D28, ALDH1L1, PLEKHG7, C22orf15, PABPC1L2A, WNT9B, LRRN4, SIAH3, CD68, TFF3, ITIH6,
PIK3IP1, CD300A, OLIG1, SLC30A2, GABRA4, GPR26, GSTT2, FAM90A1, PAX8, FAM181B, GJB4, OR10A6, GFRA4, ITIH2, DCAF4L1, PTGER1, FLI1, MPO, GNAT3, GIMAP4, TDRD9, PARP10, B3GNT8, STRA8, PAX7,
CRH, REN, FABP12, HCRTR2, SPINT3, BRICD5, TNFRSF9, MYOM3, UGT1A8, UGT1A3, OR56B2, PRDM7, ZG16B, LTB, GPR85, TACR2, CNTFR, MS4A13, CACNG2, MYOC, GCSAM, DUSP9, CIMIP2C, DAAM2-AS1, CIMAP1C,
H4C12, MEIOSIN, GGTA1, SPATS1, OTOF, HBG2, PDE1B, ADGRG1, SIM2, TAS2R38, TBX22, NTRK2, NDRG1, LAPTM5, OR2T8, IL4I1, ZACN, NAPSA, OR2A25, OR2A5, CXCL14, MEOX2, FCGR2A, OR8D4, ZSWIM1,
ZFP28, ZNF436, HDC, LIPJ, SLC26A9, MRLN, MAB21L1, FIBIN, CAGE1, C5AR2, IL19, FUT3, APOL6, PCED1A, KLK11, SPTLC3, SYTL4, RGPD5, FBXO48, FBXO40, TCF21, WFDC9, KCNK9, OR56A4, ZBP1,
GFI1B, EXTL1, RSPH10B2, BTNL9, APOD, GRIN1, CLRN1, GLOD5, CYP2A6, KLF1, PLEKHS1, FBXO47, SPATA9, PRSS22, C1orf105, IGIP, VENTX, CNDP1, PLA2G2A, LMX1B, DNAH2, CCDC78, SLC17A3, PLA2G10, RIIAD1,
SLC10A5, WFDC13, ZC2HC1B, SLX1A, ADAM21, MZB1, ANXA8, IL9R, IL33, MORN5, IP6K3, DNAH8, CLNK, CLEC1A, C2CD2L, APOA1, SLC25A34, HIC1, TPT1, LRRC17, RALB, ASMT, PCOLCE2, CHRNA5, CES3,
DNAH1, NDST3, SMC1B, TRPM2, FDXACB1, TCL1A, GRHL1, NPIPB4, HACE1, RRP7A, TRAPPC6A, GFRA2, NLN, PATZ1, DVL1, SH3GL3, LRRC8E, CRHR1, SERF1A, ARHGEF15, DDX19A, HS3ST2, RBMS3, CA4, OLFML1,
TRPC7, KIAA2012, KCNA3, SLC25A19, CDC45, CD46, ARHGEF5, KISS1, ITGB8, ASCC3, BRF2, TCP11L2, PHYHIP, NKTR, MRPS22, CSKMT, ZFYVE27, CPS1, MAP6, IQCE, DNAJA2, RAP1B, RTN3, H2BC18, FSD1L,
ENPP2, SKP2, UBE2J2, ZNF358, ZNF664-RFLNA, PFDN4, PARP14, C1orf116, GDF5, ORC6, PTRH1, NDUFV3, TOP3B, CHMP6, SEPTIN11, R3HDM2, ASB16, EBF3, TMUB1, KCTD12, REEP3, FAM221A

Decreased expression (140):
- LHX8 (LIM homeobox 8)
- PPM1M (protein phosphatase, Mg2+/Mn2+ dependent 1M)
- TMEM130 (transmembrane protein 130)
- TOR4A (torsin family 4 member A)
- ZNF792 (zinc finger protein 792)
- SPRYD3 (SPRY domain containing 3)
- ADGRA2 (adhesion G protein-coupled receptor A2)
- HLA-DQB1 (major histocompatibility complex, class II, DQ beta 1)
- LRCH4 (leucine rich repeats and calponin homology domain containing 4)
- FGF11 (fibroblast growth factor 11)
- BHLHE40 (basic helix-loop-helix family member e40)
- CFAP119 (cilia and flagella associated protein 119)
- PNLIPRP2 (pancreatic lipase related protein 2 (gene/pseudogene))
- ANKRD37 (ankyrin repeat domain 37)
- ECM1 (extracellular matrix protein 1)
- FAM86B2 (family with sequence similarity 86 member B2)
- PRSS51 (serine protease 51)
- VN1R1 (vomeronasal 1 receptor 1)
- EMCN (endomucin)
- DUSP8 (dual specificity phosphatase 8)
- NR4A3 (nuclear receptor subfamily 4 group A member 3)
- HIGD1B (HIG1 hypoxia inducible domain family member 1B)
- DCST2 (DC-STAMP domain containing 2)
- LHCGR (luteinizing hormone/choriogonadotropin receptor)
- NRG2 (neuregulin 2)
- ACSL5 (acyl-CoA synthetase long chain family member 5)
- KCNK15 (potassium two pore domain channel subfamily K member 15)
- NCCRP1 (NCCRP1, F-box associated domain containing)
- CSF1 (colony stimulating factor 1)
- CRIP2 (cysteine rich protein 2)
- ACE2 (angiotensin converting enzyme 2)
- FAM163A (family with sequence similarity 163 member A)
- GOLGA6C (golgin A6 family member C)
- AKAP14 (A-kinase anchoring protein 14)
- KLK8 (kallikrein related peptidase 8)
- DRC3 (dynein regulatory complex subunit 3)
- DUSP13B (dual specificity phosphatase 13B)
- SYCP1 (synaptonemal complex protein 1)
- KLHL10 (kelch like family member 10)
- GPR146 (G protein-coupled receptor 146)
- LINC02560 (long independently transcribed non-coding RNA 2560)
- DNAJC7 (DnaJ heat shock protein family (Hsp40) member C7)
- AGA-DT (AGA divergent transcript)
- CFAP47 (cilia and flagella associated protein 47)
- C20orf204 (chromosome 20 open reading frame 204)
- H4C2 (H4 clustered histone 2)
- CFAP157 (cilia and flagella associated protein 157)
- ITPRID1 (ITPR interacting domain containing 1)
- CYP2E1 (cytochrome P450 family 2 subfamily E member 1)
- CFAP299 (cilia and flagella associated protein 299)
- PCDH12 (protocadherin 12)
- FYB2 (FYN binding protein 2)
- AKR1D1 (aldo-keto reductase family 1 member D1)
- SOX8 (SRY-box transcription factor 8)
- VPS13A (vacuolar protein sorting 13 homolog A)
- MRPL45 (mitochondrial ribosomal protein L45)
- MED8 (mediator complex subunit 8)
- DMGDH (dimethylglycine dehydrogenase)
- NDUFC1 (NADH:ubiquinone oxidoreductase subunit C1)
- KIFAP3 (kinesin associated protein 3)
- CSRNP3 (cysteine and serine rich nuclear protein 3)
- SECISBP2 (SECIS binding protein 2)
- RPSA2 (ribosomal protein SA 2)
- NLRP12 (NLR family pyrin domain containing 12)
- TRIO (trio Rho guanine nucleotide exchange factor)
- CDC6 (cell division cycle 6)
- CASK (calcium/calmodulin dependent serine protein kinase)
- ZHX1 (zinc fingers and homeoboxes 1)
- NUP62 (nucleoporin 62)
- REEP4 (receptor accessory protein 4)
- PRB3 (proline rich protein BstNI subfamily 3)
- GOLGA6L10 (golgin A6 family like 10)
- ZMAT1 (zinc finger matrin-type 1)
- NDRG3 (NDRG family member 3)
- NEURL4 (neuralized E3 ubiquitin protein ligase 4)
- PCDHGA8 (protocadherin gamma subfamily A, 8)
- LRIG1 (leucine rich repeats and immunoglobulin like domains 1)
- CHRAC1 (chromatin accessibility complex subunit 1)
- ZNF224 (zinc finger protein 224)
- INPP5K (inositol polyphosphate-5-phosphatase K)
- TKT (transketolase)
- MAPK1 (mitogen-activated protein kinase 1)
- TCEAL2 (transcription elongation factor A like 2)
- DOK1 (docking protein 1)
- WDR18 (WD repeat domain 18)
- TMSB15C (thymosin beta 15C)
- TMEM200B (transmembrane protein 200B)
- OPLAH (5-oxoprolinase, ATP-hydrolysing)
- GEM (GTP binding protein overexpressed in skeletal muscle)
- ESS2 (ess-2 spliceosome associated protein)
- MPHOSPH9 (M-phase phosphoprotein 9)
- TARS1 (threonyl-tRNA synthetase 1)
- RNFT1 (ring finger protein, transmembrane 1)
- MFNG (MFNG O-fucosylpeptide 3-beta-N-acetylglucosaminyltransferase)
- KLHDC4 (kelch domain containing 4)
- CORIN (corin, serine peptidase)
- DMAC1 (distal membrane arm assembly component 1)
- ETV6 (ETS variant transcription factor 6)
- CXCL17 (C-X-C motif chemokine ligand 17)
- CCDC85A (coiled-coil domain containing 85A)
- GSTCD (glutathione S-transferase C-terminal domain containing)
- ACSL3 (acyl-CoA synthetase long chain family member 3)
- TRMO (tRNA methyltransferase O)
- IQUB (IQ motif and ubiquitin domain containing)
- PEX2 (peroxisomal biogenesis factor 2)
- BECN1 (beclin 1)
- NEGR1 (neuronal growth regulator 1)
- ANO4 (anoctamin 4)
- SNAPC4 (small nuclear RNA activating complex polypeptide 4)
- ELF3 (E74 like ETS transcription factor 3)
- TULP3 (TUB like protein 3)
- IER3 (immediate early response 3)
- SLC10A1 (solute carrier family 10 member 1)
- SPAG1 (sperm associated antigen 1)
- STAT5A (signal transducer and activator of transcription 5A)
- MCOLN2 (mucolipin TRP cation channel 2)
- UBTD2 (ubiquitin domain containing 2)
- NPL (N-acetylneuraminate pyruvate lyase)
- WDR37 (WD repeat domain 37)
- CHLSN (cholesin)
- BLOC1S6 (biogenesis of lysosomal organelles complex 1 subunit 6)
- ZNF268 (zinc finger protein 268)
- FBXL19 (F-box and leucine rich repeat protein 19)
- ZMIZ1 (zinc finger MIZ-type containing 1)
- SLC25A28 (solute carrier family 25 member 28)
- DYNLL2 (dynein light chain LC8-type 2)
- SNU13 (small nuclear ribonucleoprotein 13)
- PGRMC2 (progesterone receptor membrane component 2)
- HERPUD1 (homocysteine inducible ER protein with ubiquitin like domain 1)
- EMD (emerin)
- AOX1 (aldehyde oxidase 1)
- LSM11 (LSM11, U7 small nuclear RNA associated)
- COQ4 (coenzyme Q4)
- TAP2 (transporter 2, ATP binding cassette subfamily B member)
- LRRC8D (leucine rich repeat containing 8 VRAC subunit D)
- ASNSD1 (asparagine synthetase domain containing 1)
- FLRT1 (fibronectin leucine rich transmembrane protein 1)
- TENM2 (teneurin transmembrane protein 2)
- WDR54 (WD repeat domain 54)
- NDUFAB1 (NADH:ubiquinone oxidoreductase subunit AB1)
